# BRD-K64890080_BI-2536_BT20_3_h_3.33_um

Organism: Homo sapiens
Source: Harmonizome dataset LINCS L1000 CMAP Signatures of Differentially Expressed Genes for Small Molecules
Set type: small molecule perturbation
Association: gene-small molecule associations by differential expression of gene following small molecule perturbation
Measurement: gene expression by L1000 assay

Increased expression (41):
- RHOB (ras homolog family member B)
- PTX3 (pentraxin 3)
- SELL (selectin L)
- RPL37A (ribosomal protein L37a)
- NEAT1 (nuclear paraspeckle assembly transcript 1)
- 1060P11.3
- SERPINA3 (serpin family A member 3)
- SYT1 (synaptotagmin 1)
- G0S2 (G0/G1 switch 2)
- SERPINB3 (serpin family B member 3)
- TIAM1 (TIAM Rac1 associated GEF 1)
- EDNRB (endothelin receptor type B)
- H1-2 (H1.2 linker histone, cluster member)
- IDH2 (isocitrate dehydrogenase (NADP(+)) 2)
- DHRS3 (dehydrogenase/reductase 3)
- HERPUD1 (homocysteine inducible ER protein with ubiquitin like domain 1)
- NELL2 (neural EGFL like 2)
- NEBL (nebulette)
- TCN1 (transcobalamin 1)
- DACT1 (dishevelled binding antagonist of beta catenin 1)
- ODC1 (ornithine decarboxylase 1)
- AKAP12 (A-kinase anchoring protein 12)
- DUSP22 (dual specificity phosphatase 22)
- FGF9 (fibroblast growth factor 9)
- MAGEA3 (MAGE family member A3)
- OAT (ornithine aminotransferase)
- CYFIP2 (cytoplasmic FMR1 interacting protein 2)
- NDRG1 (N-myc downstream regulated 1)
- HEY1 (hes related family bHLH transcription factor with YRPW motif 1)
- CD36 (CD36 molecule (CD36 blood group))
- LAMP5 (lysosome associated membrane protein 5)
- ID2 (inhibitor of DNA binding 2)
- GARRE1 (granule associated Rac and RHOG effector 1)
- ALDOC (aldolase, fructose-bisphosphate C)
- RSRP1 (arginine and serine rich protein 1)
- CEBPA (CCAAT enhancer binding protein alpha)
- CCDC85B (coiled-coil domain containing 85B)
- TRIB2 (tribbles pseudokinase 2)
- PCDH9 (protocadherin 9)
- S100P (S100 calcium binding protein P)
- BAG3 (BAG cochaperone 3)

Decreased expression (17):
ABCC3 ANK3 CD44 DPT FHL2 GBP2 GRIA2 KYNU MDK MET MPPED2 NRIP1 PHIP PIK3C2B RESF1 RNASE1 UBE2C
